Organism: Homo sapiens
Source: Harmonizome dataset Tahoe Therapeutics Tahoe 100M Perturbation Atlas
Set type: drug perturbation
Association: gene-drug perturbation associations by differential expression of gene following drug perturbation
Measurement: gene expression by RNA-seq

Increased expression (100):
- HDAC9 (histone deacetylase 9)
- ABL2 (ABL proto-oncogene 2, non-receptor tyrosine kinase)
- CALR (calreticulin)
- PALM2AKAP2 (PALM2 and AKAP2 fusion)
- HSPA5 (heat shock protein family A (Hsp70) member 5)
- MDM2 (MDM2 proto-oncogene)
- ABCA1 (ATP binding cassette subfamily A member 1)
- BHLHE40 (basic helix-loop-helix family member e40)
- HSP90B1 (heat shock protein 90 beta family member 1)
- B2M (beta-2-microglobulin)
- HNRNPA2B1 (heterogeneous nuclear ribonucleoprotein A2/B1)
- TRIO (trio Rho guanine nucleotide exchange factor)
- DST (dystonin)
- CANX (calnexin)
- MAP1B (microtubule associated protein 1B)
- PKM (pyruvate kinase M1/2)
- HSP90AB1 (heat shock protein 90 alpha family class B member 1)
- SERPINE1 (serpin family E member 1)
- TPM3 (tropomyosin 3)
- FSTL1 (follistatin like 1)
- FN1 (fibronectin 1)
- SQSTM1 (sequestosome 1)
- POTEF (POTE ankyrin domain family member F)
- PODXL (podocalyxin like)
- KLF7 (KLF transcription factor 7)
- TPM4 (tropomyosin 4)
- AFF4 (ALF transcription elongation factor 4)
- YWHAZ (tyrosine 3-monooxygenase/tryptophan 5-monooxygenase activation protein zeta)
- STAT1 (signal transducer and activator of transcription 1)
- CD44 (CD44 molecule (IN blood group))
- TLE4 (TLE family member 4, transcriptional corepressor)
- DSPP (dentin sialophosphoprotein)
- GOLGA4 (golgin A4)
- HIVEP2 (HIVEP zinc finger 2)
- CRIM1 (cysteine rich transmembrane BMP regulator 1)
- ALCAM (activated leukocyte cell adhesion molecule)
- MYH9 (myosin heavy chain 9)
- ETS1 (ETS proto-oncogene 1, transcription factor)
- EZR (ezrin)
- PPP1R15A (protein phosphatase 1 regulatory subunit 15A)
- LDHA (lactate dehydrogenase A)
- CSTB (cystatin B)
- ENO1 (enolase 1)
- KCNMA1 (potassium calcium-activated channel subfamily M alpha 1)
- PRRC2C (proline rich coiled-coil 2C)
- MSN (moesin)
- SPTAN1 (spectrin alpha, non-erythrocytic 1)
- TAGLN2 (transgelin 2)
- CSNK1A1 (casein kinase 1 alpha 1)
- CREB5 (cAMP responsive element binding protein 5)
- HSP90AA1 (heat shock protein 90 alpha family class A member 1)
- PLOD2 (procollagen-lysine,2-oxoglutarate 5-dioxygenase 2)
- SPTBN1 (spectrin beta, non-erythrocytic 1)
- MPRIP (myosin phosphatase Rho interacting protein)
- RND3 (Rho family GTPase 3)
- GOLGB1 (golgin B1)
- NAV2 (neuron navigator 2)
- ERBIN (erbb2 interacting protein)
- CDH2 (cadherin 2)
- PABPC1 (poly(A) binding protein cytoplasmic 1)
- MT2A (metallothionein 2A)
- NPM1 (nucleophosmin 1)
- BCL2L1 (BCL2 like 1)
- EIF4G2 (eukaryotic translation initiation factor 4 gamma 2)
- LRRFIP1 (LRR binding FLII interacting protein 1)
- MBNL2 (muscleblind like splicing regulator 2)
- NFE2L1 (NFE2 like bZIP transcription factor 1)
- SH3KBP1 (SH3 domain containing kinase binding protein 1)
- GARS1 (glycyl-tRNA synthetase 1)
- RPS6 (ribosomal protein S6)
- SRRM2 (serine/arginine repetitive matrix 2)
- DIAPH3 (diaphanous related formin 3)
- MYOF (myoferlin)
- TMSB4X (thymosin beta 4 X-linked)
- SPAG9 (sperm associated antigen 9)
- MB21D2 (Mab-21 domain containing 2)
- KLF6 (KLF transcription factor 6)
- EIF1 (eukaryotic translation initiation factor 1)
- HELZ (helicase with zinc finger)
- SMG1 (SMG1 nonsense mediated mRNA decay associated PI3K related kinase)
- ACTR2 (actin related protein 2)
- JMJD1C (jumonji domain containing 1C)
- UBE2H (ubiquitin conjugating enzyme E2 H)
- RHOBTB3 (Rho related BTB domain containing 3)
- SAMD9 (sterile alpha motif domain containing 9)
- FAM107B (family with sequence similarity 107 member B)
- GBE1 (1,4-alpha-glucan branching enzyme 1)
- ADAM9 (ADAM metallopeptidase domain 9)
- KMT2C (lysine methyltransferase 2C)
- EXT1 (exostosin glycosyltransferase 1)
- SEMA3C (semaphorin 3C)
- PPM1D (protein phosphatase, Mg2+/Mn2+ dependent 1D)
- IQGAP1 (IQ motif containing GTPase activating protein 1)
- IFITM3 (interferon induced transmembrane protein 3)
- SFTPA2 (surfactant protein A2)
- E2F7 (E2F transcription factor 7)
- DDIT4 (DNA damage inducible transcript 4)
- SON (SON DNA and RNA binding protein)
- NR3C1 (nuclear receptor subfamily 3 group C member 1)
- RPS2 (ribosomal protein S2)

Decreased expression (100):
UBC, IGFBP3, AHNAK, GAPDH, TMSB10, PLAT, DLG1, FBN1, COL3A1, NAV1, COL1A2, COL5A1, ADAMTS6, AUTS2, SEMA5A, VIM, CD99, THBS2, TPT1, LOX, TM4SF1, ABI3BP, SLC5A3, SOD2, ERRFI1,
NDRG1, RPS27A, PHLDA1, FRMD4A, DHRSX, INTS6, STC1, P4HA2, DPYSL3, COL8A1, TFPI, OGA, SP3, CACNA2D3, HLA-C, ARL4C, HIVEP3, SLC22A23, SUCNR1, RPS24, ANKRD10, TMEM158, SPDYA, AHNAK2, LOXL2,
PDE4D, SIPA1L3, CUX1, HLA-B, AFF3, COL18A1, FLT1, SERPINE2, MT1X, COL6A1, ARL6IP1, FLNB, EHBP1, PSD3, RPS15, SLC8A1, MRPS6, TNS3, HLA-E, EFNA5, GPC6, AEBP2, MX2, ZEB1, ZNF217,
ARB2A, S100A10, MARCHF6, WTAP, GNAS, MTSS1, COL7A1, ARL15, TMEM263, EPAS1, SCD, VCL, DIRAS3, NHS, TMOD1, RPL28, C1D, IPO9, KIFAP3, UBE2O, PNPLA7, MBD5, SERPINB6, COL4A2, FKBP10

Gene list: Gemcitabine_A-172
Gemcitabine perturbation in A-172 cell line (Tahoe Therapeutics)
